Organism: Homo sapiens
Source: Enrichr library LINCS L1000 Chem Pert
Set type: genes differentially expressed after treatment with a drug or compound
Resource: https://clue.io/

Up-regulated or higher (42):
RNH1, CALU, DICER1, NAXD, EP400, BABAM2, IL13RA1, GINS2, BATF, THAP1, PTPRC, KAT2B, SOX11, ARHGAP35, CHD8, KCNK1, IKBKE, NCK2, AIPL1, COPS8, IKBKB, TAPBPL, POU3F2, LILRA6, SPAG7,
C11orf71, CLCN7, C1orf115, CUL5, CACYBP, TNFRSF11B, DSG2, NOTCH1, GSTM1, XK, KRT5, NOX4, COL10A1, DDAH1, CBLB, ARID3B, CBFA2T2

Down-regulated or lower (45):
ACTB ADAM17 ADGRG1 ADM ADRA1A AKAP17A AOX1 ARL6IP1 ASB4 B4GALT1 BBIP1 BFSP1 CAPG CDC45 CEP135 CLN5 CPNE6 CRY2 CUL9 DAXX DICER1 EMP1 ENDOU EPRS1 EYA2
FN1 GABRP IFNA2 IGFALS IL16 KCND3 KDSR LYRM1 METTL4 NOC2L NT5DC2 OXSM RPAP1 SKIC2 SMNDC1 TFDP1 VIPAS39 ZNF148 ZNF232 ZNF586

Gene set: CPC004 VCAP 6H-digoxin-10.0
